# Aspirin_A-427

Organism: Homo sapiens
Source: Harmonizome dataset Tahoe Therapeutics Tahoe 100M Perturbation Atlas
Set type: drug perturbation
Association: gene-drug perturbation associations by differential expression of gene following drug perturbation
Measurement: gene expression by RNA-seq

Aspirin perturbation in A-427 cell line (Tahoe Therapeutics)

Increased expression (100):
SEMA3A, EHBP1, EGR1, HERC4, ITGBL1, RHOA, NEBL, GCG, MGAT4C, SLC7A11, SNCA, CARD16, HLA-A, NR5A2, DACH1, DDIT3, EEF2, ARIH1, TGM2, GPRC5A, STAT3, CLDN1, ACLY, TM4SF1, CLIC1,
AREG, NSRP1, TSPAN5, KSR2, RPLP0, MORF4L1, LARP1, AP2M1, TRAPPC9, MYL12A, NSUN6, MARS1, FKBP10, RAPGEF2, CPEB3, RAD23A, TNRC18, MMP16, ANXA2, DUSP16, PITPNC1, RRP12, RAP1B, KHDRBS1, S100A6,
SHANK2, TSC22D2, R3HDM2, DTNA, LRBA, CERT1, GANAB, UBE2R2, SLC37A3, NAV3, FSTL5, PTPN14, SCARB1, SMURF2, IER2, COX19, KLHDC4, ETF1, MYPN, PTPRF, CRY1, CRK, MYO1D, MKLN1, TAPBP,
ANXA4, IQCE, RNF213, FAM117B, PLP2, EPHA2, TBL1X, CD55, NARS2, CYTH3, LIX1L, TBC1D25, TFCP2, TMEM94, PRKAA2, TMEM52B, SMIM44, VCL, STK10, CITED2, MYH15, METTL25, ZFAND1, PLEKHG2, CRIM1

Decreased expression (100):
NLGN1, HSP90B1, HSP90AA1, GAPDH, ITGB1, RPS2, HNRNPA2B1, PDE4D, HSP90AB1, NAP1L1, TMSB10, BIRC3, MMP12, PTMA, NPM1, ANKRD12, CALM2, RRM2, TXNRD1, YAP1, RPS12, TOP2A, FTL, DCBLD2, NIPBL,
RPS8, XPO1, RPS6, MKI67, RPL37A, RTN4, ROBO2, ATP11A, NCAPD2, RPL26, ERRFI1, SMC4, KTN1, CNRIP1, PPP6R3, MDM2, BIRC2, TRIO, HNRNPU, EGLN1, TAS2R14, STARD4, TMEM41B, PUM2, YBX3,
ACTG1, LUC7L3, DDX5, RPLP2, RBM39, TAF15, KIF5B, RPL11, ZNF292, ERBB4, ROCK1, RPL19, RPL38, SET, RPL12, CEP192, CLTC, EIF3A, CCNL1, RPS3, PCM1, RPL23, NUCKS1, RPS29, KDM3A,
PNISR, FXR1, CCDC88A, LPP, YBX1, RPL34, WNK1, CCND1, ERO1A, OGA, USP34, DNAJC5, CANX, TMEM123, WWOX, CNOT2, CSNK1A1, APBB2, MATR3, CKAP5, RPS19, GPHN, EIF4G2, PHIP, TPR
